Organism: Homo sapiens
Source: Enrichr library LINCS L1000 Chem Pert Consensus Sigs
Set type: genes differentially expressed after treatment with a drug or compound
Resource: https://maayanlab.cloud/sigcom-lincs/#/Download

Up-regulated or higher (244):
A2M, ADH1B, ADIRF, AKR1B1, AKR7A2, AKR7A3, ALDOA, ANK2, ANO10, ANPEP, AOC3, ARG2, ARHGAP22, ARHGEF4, ARNT2, ASL, ASPH, ASPN, ATIC, ATXN10, AURKB, AZGP1, BANK1, BCR, BOP1,
CABIN1, CAMSAP2, CAPN2, CARS2, CCDC86, CCNB1, CCNB2, CD52, CD83, CDC20, CDC42EP3, CDCA4, CDCP1, CDH1, CDH16, CDK4, CEACAM1, CES1, CHEK1, CHGA, CHST15, CKAP4, CKB, CNPY3, COCH,
COL4A3, CPM, CREB1, CRISP3, CRISPLD2, CRYBG1, CTPS1, CWH43, CXCL14, CXCL9, CYP1B1, DCLRE1C, DCXR, DDX3Y, DEGS1, DHTKD1, DNAAF5, DNMT3B, DPYSL3, DUSP6, ECHDC3, EEF1A2, EEF1E1, EIF1AY, EIF5A,
EPCAM, EREG, ESPL1, ESRP1, ESRP2, ETS2, EXOSC4, FASN, FBLN1, FERMT2, FGF14, FHOD3, FKBP4, FOXM1, FXYD6, FZD5, G0S2, GALNT6, GNAS, GNG11, GPX3, GSAP, GSE1, GSTT2, HACD1,
HLA-DPA1, HMGA1, HPCAL1, IARS2, ID1, IDO1, IGF2BP3, IL1B, INA, IPO9, IVNS1ABP, KCNK3, KDM5D, KIF4A, KRT18, KRT19, L1CAM, LIMCH1, LRRC15, MAD1L1, MAGEA3, MAGEA6, MAPK13, MAPKAPK3, MCM10,
MCM2, MCM5, MDK, MEIS2, MIF, MME, MSMB, MTG1, MTMR2, MYL9, NAV2, NAXD, NBL1, NCAPD3, NCKAP1, NEBL, NEFH, NELL1, NETO2, NPY, NVL, OSBPL10, P3H2, PAK1IP1, PAX5,
PCLO, PCOLCE, PCOLCE2, PDE4A, PDGFC, PEG10, PER3, PFKP, PHLDA2, PI4KA, PLA2G4A, PLEKHA5, PLN, PLPP3, PLXNA1, PLXNB2, PNKP, POGLUT2, POSTN, PPOX, PPP1R1A, PPP3CA, PRAME, PRDX4, PRR4,
PRSS8, PRUNE2, PSMB8, PSMB9, PTPRK, PYCARD, RAI14, RALB, RANBP1, RASA1, RGS1, RHOBTB3, ROBO1, RXRA, SCG2, SCUBE2, SDC1, SEMA5A, SEPHS1, SERPINF1, SF1, SH3BGRL, SH3BP4, SH3TC1, SHTN1,
SLC20A1, SLC25A1, SLC38A10, SLCO4A1, SMARCA1, SORBS3, SREBF1, SRM, STC1, STEAP3, STK10, STK39, SVIL, TAGLN, TBC1D16, TBC1D9, TESK1, TFPI2, TGM2, THAP7, THBS1, TIMP3, TMEM131, TMEM158, TNFRSF21,
TNS3, TOP2A, TSPAN4, TSPYL5, TTLL12, UBE2C, UCKL1, USP11, USP13, USP9Y, VANGL1, VPREB3, WASHC4, WDR13, WFDC1, WFS1, ZFP36L2, ZNF331, ZNF395

Down-regulated or lower (247):
AADAC, ABLIM1, ADAMTS1, AGT, AGTPBP1, AKR1B10, ALDH3A1, ALOX5AP, AMACR, ANXA1, APBB2, AQP1, AQP4, AREG, ARHGDIB, ARHGEF3, ARID4B, ASS1, ATF3, AZU1, BAX, BCL3, BCL6, BMP4, C1R,
C1S, C3, CA12, CA2, CALR, CAMLG, CASP3, CDH2, CDK19, CDKN2A, CFB, CFI, CHI3L1, CLEC11A, CLPX, CLU, CP, CPD, CPT1A, CRIP1, CRK, CRYAB, CXCL1, CXCL2, CXCL5,
CXCL6, CXCL8, CYP2C9, DAPK1, DCPH1, DHRS7, DLST, DOK5, DSG3, DUOX2, E2F2, EDNRB, EEIG1, EFHD1, ELANE, ESR1, ETHE1, F13A1, F2R, FAM53C, FASTKD5, FCGBP, FGB, FGF13, FNBP1,
FUT8, GABARAPL1, GABRP, GATA6, GATM, GFAP, GLUL, GOLGA7, GOLGA8A, GOLGA8H, GOLT1B, GPM6B, GSDMB, HBB, HECA, HIPK3, HIVEP2, HOPX, HOXC6, HP, HSPA1A, IFI27, IFITM1, IFITM2, IFNGR1,
IFT20, IGFBP2, IL32, IL6ST, ISLR, ITM2A, KDM3A, KDM6A, KLHL24, KLK10, KLK6, KLK7, KRT17, KRT6B, LAMP5, LCN2, LMO2, LSM1, LTF, LY6D, LYZ, MAFB, MAPKAPK2, MCL1, METRN,
MEX3C, MFGE8, MFHAS1, MGP, MKNK1, MMP10, MMP7, MS4A3, MT1E, MT1F, MT1G, MT1H, MT1HL1, MT1X, MTUS1, MUC5B, MYRF, NAPG, NAT1, NCK2, NNMT, NTS, PASK, PCLAF, PCNA,
PDCD4, PDZK1IP1, PEX11A, PGGHG, PI3, PKIG, PLAAT3, PLXDC1, PNISR, PODXL, PPM1A, PRNP, PROM1, PTHLH, RAB11FIP1, RAB32, RARRES1, RASA4, RASSF2, RBM6, RBP1, REG1A, REG3A, RELB, RESF1,
REST, RHOB, RNASE1, RNASE2, RNASE3, RNF11, RPS27L, S100A8, S100A9, S100P, SAT1, SCAMP1, SCG5, SCP2, SCRG1, SCYL2, SEC61G, SEL1L3, SELENOP, SERPINA1, SERPINB1, SERPINB2, SERPINB4, SERPINB5, SGCB,
SGK1, SH3GL3, SIAH2, SIRT3, SLC12A2, SLC1A3, SLC25A14, SLC75A1, SLPI, SMC1A, SOD2, SPINK1, SPON1, SPON2, SPP1, SPRR1B, SRGN, SSBP2, ST6GALNAC2, TARP, TCF7, TCN1, TEX10, TFF1, TLE4,
TMEM100, TMOD1, TNFAIP8, TNFSF10, TPBG, TPD52L1, TRAPPC3, TSC22D1, TSPAN5, TTR, UBE2H, UGCG, UGT2B15, UQCRH, VAMP1, VAMP8, VCPKMT, WDTC1, YAP1, YPEL5, ZMAT3, ZNF721

Set: Talnetant
